# CRCGN012_HEPG2_24H:O02

Organism: Homo sapiens
Source: Harmonizome dataset Carcinogenome Chemical Perturbation Carcinogenicity Signatures
Set type: small molecule perturbation
Association: gene-small molecule perturbation associations by differential expression of gene following small molecule perturbation
Measurement: gene expression by L1000 assay

geldanamycin 10.0 um perturbation at 24 h in HEPG2 (Carcinogenome)

Increased expression (771):
CDPF1, P4HA2, HSPA1A, UBE2L6, UBQLN2, LCN2, CDK7, DUSP14, H2BC21, LOC124907782, BAG3, FRS2, TIMP2, HSPB1, TM9SF2, CLPX, DHRS7, CYTH1, ABHD4, BNIP3L, ZNF589, ASB7, GOLT1B, VGLL4, HMGCR,
FAM20B, FOXO4, USP6NL, ABL1, DNM1L, TP53BP2, FBXO7, ATP11B, TWF2, TXNL4B, H2BC12, TESK1, SHB, CHAC1, VAV3, GTPBP8, GPATCH8, TM9SF3, PRKCD, TNIP1, ORC4, FASTKD5, BAD, MYO10, USP7,
NCK1, ADI1, TMEM109, BCL7B, GHR, SACM1L, MSRA, PTPN1, NMU, YPEL5, PPM1A, P4HTM, UGDH, LGMN, TIMM22, TENT4A, TMCO1, PAK4, FBXO11, MOK, ZDHHC7, RALB, BCL2L11, PRSS23, MMAB,
BLCAP, EPN3, TNFSF18, NR3C1, FOXJ3, PRCP, CGRRF1, LRPAP1, METTL16, ATP2C1, TRIM13, ATG14, SMIM40, HDAC2, NCOA3, MYO5A, TERF2IP, HMGCS1, SYF2, KLHL7, PSMD9, CNOT8, CAPN1, PDLIM1, MYEF2,
SATB1, CLDN5, PPP2R5E, TAF13, HAPSTR1, P2RY10, FUT1, STIMATE, INPP4B, HOXA2, THSD4, PNRC1, WASF3, SLC35F5, RNF11, MNS1, SLC35A3, BEST2, PPP1R13B, ETV3, EPHB2, TAPBP, TBC1D22B, PURG, TMEM50A,
GRWD1, MKRN1, PSMB8, IST1, ADAMTS8, RASAL2, CCDC69, TBPL1, SERINC1, SLC35A1, ATP4B, IMPG2, TMEM156, PRR15L, TXNIP, SNX3, NUCB2, ZNF675, NCK2, PLP2, MFSD6, FLT4, PHAF1, ATG5, EFCAB14,
ATP1B1, ECD, SARAF, SLC27A3, MAP1LC3B, SMNDC1, SGCB, FZD5, CBR3, HBP1, CCDC28A, NEU2, IL2, STYK1, LBR, TBC1D15, PRDX5, SETD2, CUX2, CHERP, GAN, TPD52L2, PARP1, ITGA8, R3HCC1L,
ZFP69B, BIRC2, VAMP3, PLA2G2F, F11R, SRC, HACD3, CCDC186, MTCH1, PKD2L2, GTF3C3, SPACA1, CEP97, HTRA1, CD59, SPTLC2, MRPL44, DGKE, RPE, LYRM1, OSBPL9, FAM117A, MTRF1L, AKIRIN1, DYNC1LI2,
ZSCAN2, CAB39, GLUL, ZNF254, SOCS2, VPS11, RALGDS, YY1, CTNND1, GNB5, WIPF2, CDC40, CWH43, RFNG, TIPARP, ZNF394, BCO1, DNAI4, ZNF362, B3GALT2, KLRB1, NDEL1, ZKSCAN8, PDGFD, CBLIF,
FRMPD4, H1-5, DDB1, GID8, GUCA2B, ZNF711, DDHD2, RTF2, DSTYK, XPO7, IKZF2, CFLAR, IL26, MPZL1, RFX3, P2RX2, HMG20B, SLITRK2, CDK17, CUL2, USP3, GFI1B, NDUFA5, ZNF214, HSPA1B,
DDOST, PLEKHB2, RGS20, UBE2L3, CD46, SUMO1, CD177, GABPA, TFAP2A, GRN, RNF19A, RRS1, PGCKA1, NDUFAF5, FBXL2, NUAK2, PLA2G15, KTN1, P4HA1, BTBD7, CLXN, CTDSP2, GADD45G, MTFR1, YTHDF1,
KPNA5, IPO13, SMAD4, CACNA2D1, MYLIP, BBX, CFAP43, AKAP5, VN1R1, CHN1, MS4A12, PIGC, WDR82, PPP2R5A, CYTIP, MAP4, LRRTM4, GPR85, SNAP23, P2RY1, USP9X, SEC14L1, ZBTB7C, CARMIL1, LMBRD1,
CIRSR, SRD5A3, H2BC14, DHX40, RNF114, KIAA0513, PTTG2, ANKRD44, DNAJC28, AP1G1, PRKN, LAMA4, INSL5, WDR47, DEF8, NUP153, FGF8, COMMD9, GPRC5B, FGF12, ILRUN, ZNF16, WBP11, FEZF2, LCOR,
LAP3, HMHB1, AP4E1, CYSLTR1, FOXB1, MAGI1, ANXA11, CNTNAP3B, KIAA0319, PIK3CA, EVI2B, EMC3, DNAH7, MPPED2, FPR3, RNASE7, ZNF345, UQCRC2, CA4, ANO10, MED25, RCE1, NLK, NRXN3, LZTFL1,
OXCT1, RERE, GABRA3, CDC14A, SGTA, FBXO22, PDE11A, AUP1, POC1B-GALNT4, TLR3, NDUFAF7, SPRYD7, C5AR2, SLC6A9, WDR48, IL1B, MACO1, EPS15, AMELY, USP53, DNAI2, FAM8A1, RAB7A, YME1L1, SYN3,
SNW1, MYCL, MILR1, CCNK, TEX10, SMARCD2, ADPRM, FABP2, ERP44, SPAG7, CAPN9, ARL4C, PDE5A, CEP57, TCF21, ST8SIA2, SLC12A6, GPC1, GATA6, HHLA2, NIPAL3, ZNF585B, DHX8, DNAJB6, PCIF1,
ZNF132, RNF103-CHMP3, PLCH1, PRKAA1, RNF115, SEMA3D, EPB41L4A, GPR63, CCDC106, TSC22D3, INHA, WT1, RAB4A, GORASP2, NSDHL, ZMYM6, GNGT1, RRAS2, FAM204A, STAU1, CPM, TMLHE, LPGAT1, HEXIM1, CDKL1,
HSPA4, HSD17B11, TMOD3, SEC24B, ASIC2, ZNF749, BUD23, TSNAXIP1, GRIK4, HOXB2, RAP1A, SKP1, DNMT3A, BSG, NACA2, DNALI1, RGPD1, TEX13A, IL17F, ZNF227, CFAP45, CLEC1A, LPAR6, EID1, UBE2V1,
GLRA1, RAD21, B3GALT1, PKIG, MYO1D, AREL1, ZFHX3, LMTK2, NOX3, UCP1, PRKRIP1, PBOV1, FOXD2, PELP1, NOTCH1, CD160, NDUFA10, CFAP68, POU1F1, HSBP1, TRIM31, DENND2B, ZNF225, AHDC1, MED24,
PDE12, TNFRSF11A, SLC11A2, ZKSCAN4, TNFRSF10D, TREM2, CA8, ATPAF2, SC5D, RAPGEF2, MMP2, ZNF549, SPON1, OGA, TAPT1, MTSS2, SDCBP, CEMP1, CACYBP, TMEM231, CASP10, LGALS9C, OLR1, STIM1, CBLL1,
PAPOLB, EXO5, CTCF, PDIA3, IL3, MUC4, GBX2, ATXN7L3B, ZNF493, UBE2G1, SLC9A2, PRPF40A, TACR1, MYH15, TUBA4B, ZNF768, SCRN3, TRIM49B, NTN1, ARL8B, CLDN14, PRDM9, RYBP, THUMPD1, SERINC3,
TRPC3, KCNA4, MMADHC, IGF2BP2, CYP2A13, ARL5A, RTF1, FOXE3, PPP4R3B, HUNK, DENND4C, MBTPS1, TIAM1, OSER1, ADRA1B, TAB2, ITM2C, RPE65, VHL, PDHX, HCRTR1, MAP3K2, IKZF5, TEX12, CASS4,
PRP4K, NFE2L1, PTMS, SOX2, CNGA1, PRDM10, LGALS12, BRINP2, HRK, CETN2, MAPRE2, MOAP1, PLEKHF2, PPP1CB, PUM1, CCNG1, PYGO1, LINS1, SIX3, TCF25, ZBBX, DRC3, STRN4, WAC, KCNE1,
THAP1, KIRREL1, NLGN3, LOC122526780, CASP7, TRIB2, ERC2, TMEM212, TMEM127, PRDM13, SP2, CASZ1, SPOCK3, ZBTB3, UFC1, NR2C2, SPATA17, CAB39L, FCGR2B, PCDH7, TCEA2, SEPHS2, MROH9, PTPN14, IMPG1,
GPR39, PPP1R2C, RAB30, ERG28, KLF3, GEMIN7, GSTP1, DLGAP1, KHDRBS2, ADGB, GRB14, GRM7, DDI2, PRDM14, RCC1L, ISCA1, CNKSR2, QSER1, TMEM14B, SOX17, OR2B2, KL, CNGB3, GPATCH2L, PTGS2,
KCMF1, RAD51B, NEUROG2, ZNF157, TAF7L, ARL17B, TLX3, SLC28A2, OSGIN1, CAMK4, GABARAPL2, CLPTM1, ETS1, KITLG, POU3F4, EPHA3, ELOVL4, AMBRA1, CRYBA1, GEMIN8, CCDC121, CNPPD1, KCNH1, UNC119B, SAP30BP,
B3GALT5, PIK3C3, LBX1, TXLNG, APOBR, OPN1SW, ATP2B3, FZD7, PTPN21, HRH2, COX4I1, DAZAP2, SEC14L4, ADCY2, RANBP10, ADRB1, ZNF391, MMP25, ATXN3, TEX28, MYH4, GLRA3, CDH6, DNAI7, SNX13,
SPINT1, ANKS1B, MTMR7, VIPAS39, ZBTB10, H2BC15, MIDEAS, SYNJ2BP, ATXN2L, GCNT2, PDXDC1, DNAH3, UNC13A, HGSNAT, SMG1, SPAG8, GFOD1, AMBN, KRT9, TFG, TAS2R9, BRF2, STMN3, FBXL7, DGKB,
TACR2, ATP6V0C, MED6, ZIC4, ATP6V1D, IFNA5, GTF2I, NUCB1, AFDN, CLIC4, HTR2A, SIX2, CYP51A1, GARRE1, TEF, COX7A2L, MAP2K1, RNASE1, ACVRL1, CASC3, VPS37C, SPICE1, ENTREP2, ATG16L1, OR3A2,
EPPIN, TAAR5, ZNF480, DNAI1, GYPC, SLC67A2, ABI1, POU6F2, SSB, CEACAM7, SCN9A, DNAJB1, CD2AP, WDTC1, PPM1B, OR2W1, TRAF6, GABARAPL1, ARNT2, GRB7, PZP, ACOXL, SLC6A3, AMELX, FAM135A,
WIPI2, STAT5B, IL21R, WDR33, MXI1, EPHA5, CNNM4, H2AC19, PPARA, FOXD3, DCAF13, FBRS, RFPL1, TBX5, IL4, BMP2K, GLOD4, SESN1, OSBP, NKX3-2, HMCES

Decreased expression (488):
ZDHHC6, STUB1, C2CD5, GALE, PPP2R3C, TIMM9, IER3, UBE3C, ANKRD10, DUSP6, CCDC86, PLS1, MRPS16, CNDP2, SLC5A6, MYC, TRIB1, PYCR1, ETFB, TUBB6, MELK, ASCC3, CDK4, MRPL12, HEATR1,
NIT1, CDC20, CETN3, ABCB6, DSG2, PCK2, RXYLT1, NLRP2B, AGL, TCERG1, HMGA2, NFKBIA, TLCD3A, RUVBL1, PSMG1, SLC2A6, DDB2, PSRC1, ITGAE, POLR2I, CDK1, ZW10, CHMP4B, FAM216A, PLEKHJ1,
SUV39H1, TSPAN4, GDF15, RSU1, RPP38, ARFIP2, IFRD2, ADO, PAFAH1B3, AURKB, PMS1, STK25, UBE2A, DERA, ACOD1, CCNB2, POLE2, SCAND1, TXLNA, CCNA2, ELAC2, LSM6, STAMBP, RRP12, OXLD1,
SLC25A13, RBM15B, PUS1, COG4, PREB, ENOPH1, GNPDA1, MSH5, NIPSNAP1, POLD4, ASF1B, NUP85, STX4, KIF14, ZMIZ1, AKR7A2, CCNB1, DHX29, NDUFAF3, ZNF593, RAP1GAP, MTERF3, ZBTB35, CCDC90B, IDE,
TIMM10, FBXL12, CISD1, ARHGAP1, TRMT13, POLR3K, ORMDL2, SPDL1, AKAP8, FAIM, TOP2A, S100A13, NFIL3, MRPL17, ICAM1, KEAP1, DPH2, GYS1, CASP8AP2, CDC7, SACS, CCP110, SRRD, ASPM, GLRX,
RFC5, KHDC4, SRMS, FABP5, MCM10, MTG1, HADH, POP5, EBNA1BP2, IPO4, EMC9, PGAM4, NUP62, RRP9, PIK3R4, NOC3L, PCNA, MYBL2, AGAP4, POLA1, NHP2, CEP55, TRMT2A, DFFA, RGS2,
ZNF692, RMI1, MYLK, TOPBP1, ACY1, MSANTD2, COA4, CTSL, PAM16, ARID5B, SQSTM1, RPIA, TDP1, NUP42, MUS81, GMPPB, TCTN1, SLC25A10, MCTS1, THTPA, SUPT20H, CBR1, BCS1L, AKAP11, CUTC,
LIF, DECR1, FOSL1, DUS1L, RWDD2B, ZNF586, MDN1, NOP2, METTL1, PIGF, FTSJ1, FPGS, CDK2, LCMT2, RPA3, C1RL, BLM, CEBPA, RRP7A, PDCD11, EXOSC8, ENOSF1, DNA2, WDR43, BAX,
DNAJC13, MGP, MAT2A, GAA, ZNF83, PPP3CB, ALG6, PFAS, AIMP2, PUS7, SCCPDH, TNNC1, DNAJA3, TMCC1, MAPK13, FNBP4, AMDHD2, MAK16, SNRNP40, CENPE, TBP, APPBP2, ACADM, FANCI, TFB1M,
FGFR4, AARS1, TRIP13, LSM5, TRAPPC12, PPIP5K2, EGR1, CPNE3, INTS6, SLC37A4, GYG1, PEPD, FARSA, CPSF4, DHFR, EXO1, CHST2, FIBP, HOOK2, TIPIN, EGF, DDX56, CENPX, TEDC2, ZDHHC24,
POLR2L, TCTN3, CDC45, BAZ1A, GEMIN6, MTO1, ISLR, PAXIP1, MRPL57, DHRS4, PRR3, MSRB1, EIF2B5, RIOX2, TROAP, STT3A, AK6, RFC4, APBA3, NUTF2, TTI1, ABCE1, SLF2, MEA1, ZNF200,
PRKDC, TNFRSF12A, ASPSCR1, SLC25A11, STAP2, POLR1G, TBCCD1, CARD8, CDKN1B, CDKN3, CDC6, GFUS, CD320, POLA2, UGGT2, CYREN, ARHGAP5, CAPN3, RELB, VMP1, MRPS33, QTRT1, DAPL1, DAZAP1, BCCIP,
STOML1, TNNI2, CEP192, EEF2KMT, MORC2, ATAD2, TMCO6, FAAP100, TBC1D8B, BARD1, FASTKD3, BOLA1, ZNF7, MXRA8, FOXM1, BIRC5, SLC2A8, TIMM8B, HJURP, TSEN2, DPM2, ENDOG, CSTF3, ZBED5, ABHD6,
KNTC1, PLS3, SLC35B1, SLC35F2, WSB2, HACD1, ZBTB24, GPS1, TELO2, PPP1R14B, NAGK, SLC38A10, NR1H3, GTF3A, NCLN, GPATCH2, CYBC1, NDUFAF1, AGMAT, SMC6, ASL, SERPINA2, UQCRQ, FKBP3, PHF11,
CBX5, SMC4, PAGR1, MSRB2, CEMIP2, CENPM, COPS7A, ZNF280D, LUM, GINS1, CENPS-CORT, WASHC3, LOC128966622, PSME2, BORA, NOP16, HDAC6, MYCBP, GTF2H1, GCDH, SDF2L1, GMPPA, ECH1, JMJD4, CDCA3,
MPV17, CDCA8, GALK1, GOLGA3, PDCD5, PCF11, CLTB, PIGG, HNRNPL, RBKS, ZNF239, ACOX1, MSTO1, EIF5, ATAD3A, INTS3, IFT88, EIF4EBP3, LDHD, PHC2, PYROXD1, VARS1, PA2G4, SIGMAR1, USP11,
SMUG1, LBHD1, DHRS2, ZNF672, KRT7, RPS27L, NCAPG2, MAPK9, NUP88, SERPINI1, LOC128031832, EFS, GEMIN2, SMAD1, MAPK12, WEE1, S100PBP, COA3, CHMP6, NAT9, NEFM, RNF34, UMPS, TPM1, PYGL,
RNF128, FEN1, EIF4ENIF1, UBE2S, TMEM208, GSTT2B, MINDY1, TUBG1, PTPRE, CTPS1, MRPS7, DMBT1, ZNF302, BYSL, KIF15, MAB21L2, UROS, SLC50A1, AP1AR, ZWINT, ICAM2, IBTK, NPLOC4, DPP8, ICE2,
COQ4, VCAN, ATXN2, ZNF562, KIF18B, TCFL5, NDUFB1, PLIN3, PPP2R3B, ANAPC10, CARS2, ZPR1, CKM, ATIC, MYL1, KRCC1, CAVIN3, RUVBL2, BDH1, TFDP1, WDR77, ENTPD1, TASOR2, HIF1AN, HAT1,
NEDD4, SRSF7, SNRPG, APBB3, RNASEH2A, ANKRA2, DRAP1, CCNF, SLC1A4, SRSF6, NAP1L4, TSNAX, PILRB
